Organism: Homo sapiens
Source: Harmonizome dataset LINCS L1000 CMAP CRISPR Knockout Consensus Signatures
Set type: gene perturbation
Association: gene-gene associations by differential expression of gene A following perturbation of gene B
Measurement: gene expression by L1000 assay

Increased expression (250):
RPS4Y1, FHOD3, NAV2, CHAC1, LGALS3BP, CCL20, P3H2, KDM5D, HTRA1, EIF1AY, CRYAB, KLK11, SERPINE2, OSBPL10, TM4SF1, JAG1, CDH1, LBH, PYGB, PDZK1IP1, NVL, PACSIN2, ACP3, FXYD2, CDC42EP3,
FST, DCT, KANK1, CITED2, LPAR6, CRISPLD2, SKIC2, CLTB, TCN1, PHLDA1, PYCARD, MX1, AQP3, AOPEP, CEMIP, TFPI2, IGFBP5, HK1, AKR1C2, MICAL1, BTG2, ZNF185, PMEL, CEACAM6, NOTCH1,
HSPA1A, SCNN1A, PTK2B, LRRC8D, FGFR1, PLXNB2, NPEPL1, TRIB2, STK38, HSPG2, RBPMS, PRELP, TM7SF2, DPEP1, MMP7, ID4, ARMCX1, CEACAM1, MX2, GARS1, SVIL, HDAC9, ARG2, CYFIP2, GLS,
SLC18A1, RIPK4, TNIP1, CALCA, AMIGO2, GADD45A, KRT15, NSDHL, AKR1C1, COMP, MARCKSL1, CD7, AFP, QPCT, NSG1, ZMIZ1, AMOTL2, MAP4K4, NFATC3, TGFA, AEBP1, TMEM158, NINL, GPX2, COL16A1,
COL6A3, IRS1, PKP1, TGM1, STK38L, HS2ST1, MAMLD1, AHNAK2, CD74, CRISP3, REC8, CTSD, IPO13, PLBD1, PIK3CD, H2BC5, PRUNE2, CXCL3, ALDH3B1, TSPAN8, CRCT1, PCP4, OSBPL9, PFKM, PLAAT3,
S100A12, SERPINB2, NEFH, DEGS1, LGR4, MLPH, MZB1, IGFBP1, NDRG1, CNPY3, NEDD9, TUBA4A, BCAT2, PARM1, DHCR24, NEDD4L, EPS8, MIA, STC1, EPHA2, PRG2, COL9A2, TRAPPC3, SCPEP1, CD320,
SRPX, NPR2, PRKCA, IGLL1, KLK3, TUBB2B, CHST3, CHGB, DDX3Y, TGFBI, FLRT3, HLA-DQB2, PPT2, SLURP1, MALT1, RRAGA, AKR1B1, GPX7, TACC2, KRT16, THBS1, KLK10, VEGFC, PRKCI, COL2A1,
RRBP1, CDH16, MFGE8, SULT1C2, SMS, SLC7A5, GREB1, TNS3, LDOC1, FLNA, FN1, PMEPA1, PPP1R3C, NREP, DNAJC12, SDC1, UBE2L6, SLC6A14, LRP8, HERC6, MAD1L1, GULP1, VGLL4, ELOVL4, RHCG,
MAP1B, CDKN1A, GPI, CYP1B1, TBC1D8, COL11A1, KRT14, LYPD1, LIMS2, IFI6, NID1, GPX3, MAL, ENAH, CHRDL1, TMEM131L, PEG10, VPREB3, WDR26, NXN, IKBKE, TRAPPC6A, NAPA, MB, PLEC,
BAHCC1, ANK2, PARVA, ATP6V0E1, TYR, JUP, TXLNA, CD9, GPD1L, ELF3, NEU1, PLAAT4, GMDS, HMOX1, MACROH2A2, GDPD3, POU2AF1, C2CD5, HSD11B2, LTBP2, UBA7, CTSH, NPTX1, LPIN1, MYH9

Decreased expression (249):
MAP7 CA2 RNASE1 PLA2G2A SPON1 GPR37 HMGCS2 XIC NNMT ADH1C SLC1A3 F13A1 FIS1 MS4A4A GATM TPBG CLU MAGEA3 LRIG1 CD163 CCNB1 FGFR3 SPARCL1 CNTN1 GLUL
ENPP2 TSPAN13 EDN3 SPINK2 NXT2 PLTP FAM107A FOXF1 C1QA SEMA6A RARRES1 ARAP2 PCK1 CDC42 SDC2 GNAS AQP4 EHHADH CD99 RGCC CHI3L2 SUB1 TAGLN2 CLDND1 CRIP1
TDO2 KCNJ2 MSX1 S100A8 SELENOP CLCA1 NDUFS4 IQGAP2 CLDN7 CLIC4 TCF4 BAALC ADIRF RAPGEF5 ABLIM1 FOXG1 HSD11B1 AKAP8 LGALS1 PSMD10 SI HHEX GUCY1B1 PRELID3B RCN2
C1QB RASSF2 PBK CLEC2B VSIG4 CASP7 RSL24D1 MKNK1 LTF CFH PBX1 MRPS28 MT1M NAA15 RHOB TSPAN5 RBM3 CLIC2 ETNPPL GUCY1A1 PROM1 SRGN HPGD GZMA ADAMDEC1
MEOX2 COMMD10 TYROBP SKP2 ADH1B ABCB1 CPD ANXA3 SCD METRN ABCA8 GSTA1 CYP2C9 CD209 GBA1LP PLSCR4 PDP1 APOLD1 CYP3A4 MSR1 CD69 IFNGR1 EIF2S3 ZBTB38 MMP1
CHN1 ALDH1A1 CSAD LIMA1 GABARAPL2 FAM3C SOD2 BMP7 GFAP PTPRD SPRR3 PLEK SCRG1 GAL RDX UGT2B15 S100A9 DSE PON2 ABCG2 TMSB15A PCLAF LAPTM5 NRGN NEK7
PCDH17 NTRK2 RNF130 CHI3L1 GGH CD53 HOPX TPD52 CPT1A POLE2 P2RY14 DUT HPR CBFB UAP1 SLCO2B1 SGPP1 F2RL1 CYP2C8 AQP9 AQP1 GUSBP3 TCEAL9 IL13RA2 SLC31A2
KRT20 SLC4A4 CPVL GMFB NMT2 SAMSN1 SLC26A2 CDO1 ZNF652 CCL8 BCAP29 MECOM ERBIN UGT2B4 MREG PURA TSPAN6 NR1H3 MAGEA12 UGT2B28 PRKD3 TAF9 MAP2K6 CTNNA2 ATG5
DIMT1 CPS1 CAMK2N1 PSMA3 IGF2BP3 MRPS16 SLC2A10 MRPL13 NR3C2 MOCS2 PEA15 GOLM1 KRAS ADAM12 PPIC CFAP20 SHTN1 DPY19L4 SLC7A11 CDC42SE1 COL3A1 TMEM267 CD164 ADA EVI2A
ENPP4 PLS1 GALNT7 NPL PPA2 CXCL10 LINC00623 SERPINA3 CCNO CFHR2 AADAC ZNF22 GPM6A HILPDA PMP2 PLEKHA1 FPR3 TSC22D1 C9 EMX2 TMEM204 ETFA SLC26A3 TCIM

Set: PTP4A3
protein tyrosine phosphatase type IVA, member 3. This gene encodes a member of the protein-tyrosine phosphatase family. Protein tyrosine phosphatases are cell signaling molecules that play regulatory roles in a variety of cellular processes. Studies of this class of protein tyrosine phosphatase in mice demonstrates that they are prenylated in vivo, suggesting their association with cell plasma membrane. The encoded protein may enhance cell proliferation, and overexpression of this gene has been implicated in tumor metastasis. Alternative splicing results in multiple transcript variants. [provided by RefSeq, Jul 2013] (NCBI Entrez Gene Database, 11156)
Link: https://ncbi.nlm.nih.gov/gene/11156
